# IKBKB CONSTITUTIONAL ACTIVATION MOUSE GSE26410 SAMPLE 648

Organism: Mus musculus
Source: KEA3, kinase perturbations GEO library
Content: genes that change after a single kinase is perturbed (GEO study)

Genes (327):
Akap19, Iglc3, Elapor1, Cdcp3, 9130230L23Rik, 9530002B09Rik, Fcgbpl1, Pate14, Aass, Abca5, Abcb6, Abhd12, Abhd3, Abo, Acot1, Acot6, Acrbp, Acrv1, Acsl4, Acta1, Acta2, Actg2, Acvr1c, Adgrf1, Adgrf4,
Adgrg7, Adh6a, Adhfe1, Adk, Agtr1a, Akr1b1, Aldh2, Aldh6a1, Ank, Anln, Anxa13, Apof, Arhgef37, Asrgl1, Atp12a, Atp2c2, Atp6v1c2, AY761184, Azgp1, Bank1, BC005685, Bcat2, Bhlha15, Bmpr1b, C1s2,
Cad, Cav1, Cbs, Ccbe1, Cckar, Ccl28, Cdh17, Cdh19, Cdh8, Ceacam2, Chodl, Chrna3, Cited2, Cldn8, Clic5, Cnn1, Cobll1, Copz2, Cpe, Crabp1, Creld2, Ctnnal1, Ctns, Cutal, Cyfip2,
Cyp27a1, Cyp2b10, Cyp2j13, Cyp3a57, Cyp3a59, D030018L15Rik, Arfgef3, Dach2, Dbh, Dbt, Dcaf12l1, Ddc, Defb1, Defb10, Defb50, Degs2, Depdc5, Derl3, Des, Dmpk, Doc2b, E230001N04Rik, Egf, Ehhadh, Eif4ebp1,
Enpp2, Epha3, Erlin1, Mela, Fah, Tcaf3, Fam3d, Fbp1, Fgl1, Fkbp11, Fkbp5, Flvcr2, Fut2, G6pc2, Gabra4, Galnt18, Gap43, Ggt1, Gk5, Glb1l2, Glb1l3, Glrb, Gm14744, Spin2j, Pate9,
Gnmt, Gpr155, Gpr165, Gpr83, Gpt2, Grb14, Gsdma, Gstk1, Gstz1, Gxylt2, H2-Q10, Hapln4, Hba-a1, Herpud1, Hhip, Hmgcs2, Hoxb13, Hpgd, Hspb6, Htr3a, Hyou1, Id4, Igkv8-19, Igkv9-120, Inmt,
Iqgap2, Itih5, Itpk1, Kcnh2, Kif21a, Klf12, Klf15, Kyat3, Lancl3, Lce6a, Ldlrad3, Lgi1, LOC433053, LOC637260, Lrat, Lrrc52, Magt1, Man1a, Map1b, Mblac2, Mboat2, Mcee, Mertk, Mfsd2a, Mgll,
Mims1, Mme, Mrap2, Ms4a5, Msmb, Mt1, Mt2, Muc19, Mug3-ps, Mug1, Mybpc1, Myh11, Myl9, Mylk, Myoc, Ncaph, Ndrg2, Nefl, Nkx2-6, Nkx3-1, Npy, Nr4a1, Nrap, Nrn1, Nudt10,
Nxf7, Otud7a, P2rx1, Papss2, Pbsn, Pcp4, Pde1a, Pde7b, Pde9a, Pdgfd, Pdzk1, Perp, Pgap2, Piezo2, Pik3c2g, Pirt, Pknox2, Plpp1, Pnliprp1, Ppp1r3c, Ppp3ca, Prlr, Proc, Prom2, Prph,
Psca, Ptn, Ptprt, Pycr1, Rab39b, Rab3c, Ren1, Rgs2, Rit2, Rnase1, Rnf149, Rspo2, Rtn2, S1pr3, Saa3, Satb1, Sbp, Scgb1b29, Scgb2b20, Scgb2b24, Scgb2b27, Scin, Scnn1b, Sdf2l1, Serpine2,
Sfxn2, Sgms2, Sgtb, Slc16a10, Slc16a7, Slc18a1, Slc22a1, Slc25a30, Slc26a3, Slc26a4, Slc30a10, Slc30a2, Slc37a4, Slc39a10, Slc5a3, Slc6a14, Slc6a2, Slc7a4, Slc7a5, Slc7a8, Slc9a2, Slco1a6, Slco4c1, Smgc, Snap25,
Snrpn, Snx16, Spc25, Spcs3, Spink1, Spink11, Spink5, Spink8, Spock2, Srd5a2, Stmnd1, Suox, Sval1, Sympk, Synpo2, Syt10, Sytl5, Tagln, Tcaf2, Tex30, Tff3, Tgfbr3, Tgm4, Tgm5, Tmed3,
Tmem184a, Tmem45a, Tmem47, Toe1, Tox, Tox3, Tpd52l1, Tpm2, Tpmt, Trex2, Trpv6, Tspan2, Tspan7, Ttc7b, Uchl1, Upb1, Upk1a, Uso1, Usp16, Wars1, Wfdc3, Wif1, Xlr3b, Zbtb10, Zbtb16,
Zdhhc2, Zfp697
